Gene set: Mapping Allelome Tissue-Specific Allelic GSE75957 29
Species: Mus musculus
Database: Enrichr library RNAseq Automatic GEO Signatures Mouse
Study: GSE75957
Set type: genes differentially expressed between conditions of a GEO RNA-seq study

Up-regulated or higher (250):
Dkk2, Pbx1, Nenf, Sdc2, Dcn, Ecm1, Adamts2, Sec11c, Tcaf2, Tirap, Itgal, Map6, Txk, Lox, Lrrfip1, Btbd3, Spn, Rnf130, Tor3a, Tmem50a, Ifit2, Krt80, Tshz1, Gpr141, Gfi1,
Spink2, C7, Lbp, Adamdec1, Rrm2, Tlr4, H2-Q6, Ptk2b, Stat6, Wls, Htra1, Ttc39b, Gpx3, Cd14, Slc25a1, H2-D1, Lpar1, Itpr3, Cpq, Cmtm3, Tpbg, Add3, B2m, Fth1, Itgb2,
Zhx3, H2-Q2, Adamts1, Zcchc24, Tspan4, Spcs3, Srgn, Tspyl2, Rpl17-ps5, Ear2, Nfil3, Plekho1, Tfpi2, Gm10073, Atp2a2, Atg16l2, Tacc1, Ptpn1, Medag, Fxyd5, Gm4294, Ankrd46, Adgra2, Flnc, Havcr2,
S100a6, Zeb2, Nxt2, Tmem256, Myzap, Adora2a, Uck2, H2-Q4, Clcf1, Cyp11b2, H2-K1, Cnot12, Irf2bpl, H2-K2, Atf5, Cnrip1, Rab32, Mxra8, Prkag2, Hoxa10, Adam8, Plod2, Mindy2, Dusp1, Sorbs2,
Mt2, Msn, Mr1, Slc7a8, Slc25a29, Spp1, Gramd1b, Large1, Ccni, Slc33a1, Man2b1, Antxr2, Ntrk2, Slc12a4, Gatm, Lrrc32, Dpep1, Itga1, Nampt, Spop, Spred3, Ppp2r5b, Gpx8, Slc66a3, Mt1,
Kank2, Nlrc5, Svep1, Spon1, Vldlr, Rgs5, H6pd, Sema3b, Ppic, Fosl2, Fmn1, Plekhn1, Sptlc2, Gabarap, Padi2, Samhd1, A2m, Atp6v0d2, Mocos, Anxa8, Defb28, Ednra, Cebpd, Plek, Il2rb,
Elmo1, Pttg1ip, Ier3, Gas7, Aff1, Lamc2, Serping1, Zbtb7a, Rnh1, Cdkn1a, Hdgfl3, Abr, Sdf2l1, Tspo, Hpse, Pgr, Htra3, Sptssa, Tes, Hoxa11, Cd47, Gpr68, Ide, Acss3, Capg,
Plekhb2, Rhoq, Prf1, Smoc2, Prkab2, Plekho2, Glipr1, Rps6ka3, Cflar, Gsto1, L3mbtl4, Prnp, Cyp4x1, Esyt1, Errfi1, Pik3cg, Abracl, Hsd11b1, Tap2, Wipf1, Ang, Des, Miga1, Stimate, Mbnl1,
H2-Q7, Havcr1, Fry, Hnrnph2, Chrd, Serp1, Bet1, Dcbld2, Net1, Numbl, RP24-560O24.2, H2-T5, Stab1, Arl4d, Klrb1a, Hopx, Gabarapl1, Erv3, Serpinb6a, Ift57, Zbtb20, Lcp1, Arsb, Npdc1, Hoxd11,
Sestd1, Bcap29, Fstl1, Sgpl1, Mllt6, Cd37, Os9, Aqp1, Zfp52, Nfkb1, Grn, Atp8b1, Slit3, Foxred2, Nbl1, Lum, Alox5, Eogt, Ctla2a, Cpn1, Smim1, Nipal1, Tshz2, Dynlt3, Rras

Down-regulated or lower (250):
Slc1a1, Lrrc38, Mapre2, Cdip1, Slc9a6, Vnn1, C2cd2, Hoxc13, Hbb-y, Pced1b, Gm43302, Thap4, Tulp1, Gm27179, Mybpc3, Nid2, Adnp2, Rab11fip1, 1600014C10Rik, S100pbp, Mov10, Sack1f, Dlc1, Ca5b, Wnk3,
Gse1, RP23-313J14.7, Hba-x, Dab1, Rflnb, Nr6a1, Acadm, Myo18a, Sack1h, Spen, Abcb10, Kat14, Mfn1, Mfsd2a, Gcnt1, Nlk, Hdac1, Cdk2, Sh3tc1, Cacng5, Ripk4, Muc1, Mnmip1, Rps6ka1, Homer2,
Smim40-ps, Mtmr4, Tdrp, Mtcl1, Itm2a, Slc35f2, Gcgr, 9930012K11Rik, Tex30, Efr3b, Klf14, Mob3c, Adcy9, Slc7a1, Slc7a2, Dysf, Nherf1, Fbxo21, St3gal5, Cps1, Flrt3, Fhod1, Pacsin2, Maoa, Slc26a2, Etd,
Hectd4, Pag1, Tbx4, Septin4, Pgc, Synb, Decr1, Cacul1, Ppm1f, Dmrtc1c2, Tmem125, Inka1, Paqr9, Cldn4, Klhl26, Aco1, Zscan4e, Tubb3, Cxxc5, Phlpp2, Zic3, Lgalsl, Ldhb, Dock7, Plbd1,
Acaa1a, Ankrd45, Slc22a3, Gpd2, BC067074, Ovol2, Zyg11a, Zfp599, Fat2, Rflna, Dgkk, Rufy3, Ralgps1, Lzts2, Zbtb34, Mylk3, Nwd1, Tfeb, Casp8ap2, Hspa14, Prph, Strada, Klk6, Gins2, Wwc1,
Sdc1, Gna11, Tsga10, Dlk1, Slc16a1, Jpt2, 5730507C01Rik, Muc15, Arid1b, Igfbp1, Smc6, Syp, Auts2, Slc27a3, Amot, Dgat2, Trim62, Hsd3b3, Gm7694, Epn3, Cdc42bpg, Prkcz, Snx27, Plekhd1, Cdx1,
Plagl1, Slc5a6, Odc1, Slc13a4, Hepacam, Senp3, Megf9, Lmbr1, Sntb1, Sinhcaf, Usp48, Slc51a, Tec, Myl4, Slc9a3, Slc52a2, Rrp1b, Mex3b, Cd320, Paqr7, Slc16a9, Fh1, Mtor, Usp31, Polg,
Abhd16a, Cyp1a1, Slc19a2, Trhr2, Dlx3, Ank, Got2, Ripply1, Tmem177, Snap91, Rsad2, Ctr9, Phf8, Tns4, Orc6, Mettl26, Hmgn2, Etl4, Trpc5os, Dmrtc1c1, Gcm1, Dcaf12l1, Rb1, Tedc2, Bkgd,
Oxsr1, Slc12a7, Tab3, Podxl, Pus10, Prep, Adgrg1, Ifnar1, Dgat1, Llgl2, Syna, Arhgef37, Atp9a, Kif13a, Dlg5, Stip1, Epha8, Depp1, Mtmr12, Acads, Cdh22, Lrp8, Nrde2, Arhgef16, Mest,
Bmp8b, Cds1, Amotl2, Osbpl2, Hadh, Phlpp1, Irx4, Nsmce4a, Rhox10, Kcnj13, Tceanc, Uaca, Med12l, Pitpnm2, Plxnb1, Cubn, Rbp1, Simc1, Ap1b1, Slc1a2, Adap2, Plekha6, Vgll1, Slc5a5
